Organism: Homo sapiens
Source: PTMsigDB
Category: sites that change under a drug in P100 assays

Proteins with sites that go up (83):
- ACAP2 (ArfGAP with coiled-coil, ankyrin repeat and PH domains 2): S521 up
- ACIN1 (apoptotic chromatin condensation inducer 1): S561 up
- ADD3 (adducin 3): S461 up
- AFAP1L1 (actin filament associated protein 1 like 1): S745 up
- AJUBA (ajuba LIM protein): S263 up
- AKIRIN2 (akirin 2): S21 up
- ANLN (anillin, actin binding protein): S323 up
- ARFGAP2 (ARF GTPase activating protein 2): S432 up
- ARHGAP35 (Rho GTPase activating protein 35): S1179 up
- ARHGEF16 (Rho guanine nucleotide exchange factor 16): S174 up
- BAG3 (BAG cochaperone 3): S173 up
- BCLAF3 (BCLAF1 and THRAP3 family member 3): S15 up
- C9orf78 (chromosome 9 open reading frame 78): T253 up
- CAP1 (cyclase associated actin cytoskeleton regulatory protein 1): S308 up
- CCS (copper chaperone for superoxide dismutase): S267 up
- CDC25B (cell division cycle 25B): S321 up
- CFL1 (cofilin 1): S3 up
- CFL2 (cofilin 2): S3 up
- CPD (carboxypeptidase D): T1370 up
- CSPP1 (centrosome and spindle pole associated protein 1): S459 up
- DPYSL2 (dihydropyrimidinase like 2): T509 up
- DSG2 (desmoglein 2): S680 up
- EIF2S2 (eukaryotic translation initiation factor 2 subunit beta): S2 up
- EIF3J (eukaryotic translation initiation factor 3 subunit J): S11 up
- EIF4ENIF1 (eukaryotic translation initiation factor 4E nuclear import factor 1): S587 up
- ENAH (ENAH actin regulator): S125 up
- ERBIN (erbb2 interacting protein): S857 up
- GAS2L1 (growth arrest specific 2 like 1): S316 up
- GEMIN7 (gem nuclear organelle associated protein 7): T3 up
- GIGYF2 (GRB10 interacting GYF protein 2): S30 up
- HUWE1 (HECT, UBA and WWE domain containing E3 ubiquitin protein ligase 1): S1084 up
- IBTK (inhibitor of Bruton tyrosine kinase): S1045 up
- INF2 (inverted formin 2): S589 up
- LMNA (lamin A/C): S277 up; S404 up
- LRRC47 (leucine rich repeat containing 47): S431 up
- MAP3K11 (mitogen-activated protein kinase kinase kinase 11): S524 up
- MCM2 (minichromosome maintenance complex component 2): S13 up
- MISP (mitotic spindle positioning): S394 up
- MTFR1 (mitochondrial fission regulator 1): S119 up
- MTFR1L (mitochondrial fission regulator 1 like): S238 up
- MVB12A (multivesicular body subunit 12A): S202 up; S170 up
- NUP107 (nucleoporin 107): S86 up
- PACS1 (phosphofurin acidic cluster sorting protein 1): S519 up
- PCM1 (pericentriolar material 1): S159 up
- PDAP1 (PDGFA associated protein 1): S176 up
- PDLIM7 (PDZ and LIM domain 7): T251 up
- PFKFB2 (6-phosphofructo-2-kinase/fructose-2,6-biphosphatase 2): S483 up
- PLEC (plectin): S4382 up
- PML (PML nuclear body scaffold): S527 up
- PPIG (peptidylprolyl isomerase G): S356 up
- PPP1R14A (protein phosphatase 1 regulatory inhibitor subunit 14A): S128 up
- PPP1R1B (protein phosphatase 1 regulatory inhibitor subunit 1B): S45 up
- PRP4K (pre-mRNA processing factor kinase PRP4K): Y849 up
- PTBP2 (polypyrimidine tract binding protein 2): S308 up
- PTGES3 (prostaglandin E synthase 3): S113 up
- RPLP1 (ribosomal protein lateral stalk subunit P1): S104 up
- RSL1D1 (ribosomal L1 domain containing 1): S427 up; S361 up
- SAMD4B (sterile alpha motif domain containing 4B): S592 up
- SENP1 (SUMO specific peptidase 1): S157 up
- SH3BP1 (SH3 domain binding protein 1): S550 up
- SIK2 (salt inducible kinase 2): T484 up
- SLBP (stem-loop histone mRNA binding protein): T171 up
- SLC4A1AP (solute carrier family 4 member 1 adaptor protein): S466 up
- SMARCA5 (SNF2 related chromatin remodeling ATPase 5): S116 up
- TASOR (transcription activation suppressor): T921 up
- TBC1D15 (TBC1 domain family member 15): S205 up
- TFPT (TCF3 fusion partner): S249 up
- THRAP3 (thyroid hormone receptor associated protein 3): S575 up
- TLE1 (TLE family member 1, transcriptional corepressor): S286 up
- TMSB10 (thymosin beta 10): T23 up
- TMSB4X (thymosin beta 4 X-linked): T23 up
- TNIP1 (TNFAIP3 interacting protein 1): S266 up
- TOP2B (DNA topoisomerase II beta): S1581 up
- TP53BP1 (tumor protein p53 binding protein 1): S525 up
- TPD52L2 (TPD52 like 2): S166 up
- TRIO (trio Rho guanine nucleotide exchange factor): S2631 up
- ULK1 (unc-51 like autophagy activating kinase 1): S556 up
- WAPL (WAPL cohesin release factor): S459 up; S461 up
- YTHDC1 (YTH N6-methyladenosine RNA binding protein C1): S424 up
- ZC3H18 (zinc finger CCCH-type containing 18): S868 up
- ZNF185 (zinc finger protein 185 with LIM domain): S465 up
- ZNF638 (zinc finger protein 638): T1851 up
- ZNF740 (zinc finger protein 740): S44 up

Proteins with sites that go down (53):
- ABCF1 (ATP binding cassette subfamily F member 1): S166 down
- AFDN (afadin, adherens junction formation factor): S1799 down
- AFF4 (ALF transcription elongation factor 4): S814 down
- AHNAK (AHNAK nucleoprotein): S177 down; S5830 down; S41 down
- AHSG (alpha 2-HS glycoprotein): S138 down
- AKAP12 (A-kinase anchoring protein 12): S1331 down; S598 down
- ALG3 (ALG3 alpha-1,3- mannosyltransferase): S13 down
- API5 (apoptosis inhibitor 5): S464 down
- ATAD2B (ATPase family AAA domain containing 2B): S318 down
- BOD1L1 (biorientation of chromosomes in cell division 1 like 1): S2954 down
- C8orf33 (chromosome 8 open reading frame 33): T19 down
- CARHSP1 (calcium regulated heat stable protein 1): S30 down
- CC2D1A (coiled-coil and C2 domain containing 1A): S455 down
- CEP128 (centrosomal protein 128): S1008 down
- CEP170 (centrosomal protein 170): S359 down
- DSN1 (DSN1 component of MIS12 kinetochore complex): S58 down
- DYNC1I2 (dynein cytoplasmic 1 intermediate chain 2): S81 down
- EPB41L2 (erythrocyte membrane protein band 4.1 like 2): S598 down
- ERC1 (ELKS/RAB6-interacting/CAST family member 1): S21 down
- EVL (Enah/Vasp-like): S354 down
- FLII (FLII actin remodeling protein): S436 down
- FRMD4A (FERM domain containing 4A): S604 down
- GFPT1 (glutamine--fructose-6-phosphate transaminase 1): S261 down
- GIT1 (GIT ArfGAP 1): S596 down
- HMGA1 (high mobility group AT-hook 1): T53 down
- MACC1 (MET transcriptional regulator MACC1): S74 down
- MAP7 (microtubule associated protein 7): S202 down
- MARCKS (myristoylated alanine rich protein kinase C substrate): S167 down
- MATR3 (matrin 3): S188 down
- MKI67 (marker of proliferation Ki-67): S357 down
- MSL1 (MSL complex subunit 1): S126 down
- MYO10 (myosin X): S1411 down
- NCAM1 (neural cell adhesion molecule 1): S784 down
- NCOA7 (nuclear receptor coactivator 7): T358 down
- NOL7 (nucleolar protein 7): S133 down
- NPM1 (nucleophosmin 1): S139 down
- PA2G4 (proliferation-associated 2G4): S2 down
- PAK4 (p21 (RAC1) activated kinase 4): S181 down
- PCF11 (PCF11 cleavage and polyadenylation factor subunit): S777 down
- PDHA1 (pyruvate dehydrogenase E1 subunit alpha 1): S293 down
- PPHLN1 (periphilin 1): S73 down
- PRMT2IP (PRMT2 interacting protein): S586 down
- PUM1 (pumilio RNA binding family member 1): S209 down
- PWP1 (PWP1 homolog, endonuclein): S50 down
- RAB11FIP1 (RAB11 family interacting protein 1): S435 down
- RERE (arginine-glutamic acid dipeptide repeats): S1266 down
- REXO4 (RNA exonuclease 4): S15 down
- RPS6 (ribosomal protein S6): S240 down
- TC2N (tandem C2 domains, nuclear): S168 down
- TPD52 (tumor protein D52): S176 down
- ZC3H13 (zinc finger CCCH-type containing 13): S993 down
- ZC3HC1 (zinc finger C3HC-type containing 1): S407 down
- ZNF318 (zinc finger protein 318): S1896 down

Proteins with sites that go both ways (2):
- HNRNPM (heterogeneous nuclear ribonucleoprotein M): S575 down; S528 up; S618 up
- SRRM1 (serine and arginine repetitive matrix 1): S874 down; S638 up; S560 up; S562 up; S450 down

Signature: PRI-724
